LJP006 MCF10A 24H-QL-XII-47-1.11
Homo sapiens, Enrichr library LINCS L1000 Chem Pert

Set type: genes differentially expressed after treatment with a drug or compound
Resource: https://clue.io/

Up-regulated or higher (52):
- ADIRF (adipogenesis regulatory factor)
- ALCAM (activated leukocyte cell adhesion molecule)
- CD9 (CD9 molecule)
- CDKN1A (cyclin dependent kinase inhibitor 1A)
- CSF2RB (colony stimulating factor 2 receptor subunit beta)
- DAD1 (defender against cell death 1)
- DSE (dermatan sulfate epimerase)
- DUSP4 (dual specificity phosphatase 4)
- EMP1 (epithelial membrane protein 1)
- FHL1 (four and a half LIM domains 1)
- GJA1 (gap junction protein alpha 1)
- GRB7 (growth factor receptor bound protein 7)
- HBB (hemoglobin subunit beta)
- HES1 (hes family bHLH transcription factor 1)
- HSPA1A (heat shock protein family A (Hsp70) member 1A)
- HSPA6 (heat shock protein family A (Hsp70) member 6)
- IGFBP3 (insulin like growth factor binding protein 3)
- IL1A (interleukin 1 alpha)
- IL1B (interleukin 1 beta)
- IL1R1 (interleukin 1 receptor type 1)
- IL6 (interleukin 6)
- KDM5B (lysine demethylase 5B)
- KYNU (kynureninase)
- LXN (latexin)
- LY96 (lymphocyte antigen 96)
- MAFF (MAF bZIP transcription factor F)
- MARCHF2 (membrane associated ring-CH-type finger 2)
- MFAP5 (microfibril associated protein 5)
- MGLL (monoglyceride lipase)
- NT5E (5'-nucleotidase ecto)
- P4HA2 (prolyl 4-hydroxylase subunit alpha 2)
- PFKFB3 (6-phosphofructo-2-kinase/fructose-2,6-biphosphatase 3)
- PRAF2 (PRA1 domain family member 2)
- PRSS8 (serine protease 8)
- PTGS1 (prostaglandin-endoperoxide synthase 1)
- PXDN (peroxidasin)
- RAP1GAP2 (RAP1 GTPase activating protein 2)
- RASSF2 (Ras association domain family member 2)
- RNASE1 (ribonuclease A family member 1, pancreatic)
- SERPINE1 (serpin family E member 1)
- SLC16A3 (solute carrier family 16 member 3)
- SLC1A1 (solute carrier family 1 member 1)
- SLC30A1 (solute carrier family 30 member 1)
- TACSTD2 (tumor associated calcium signal transducer 2)
- TFPI2 (tissue factor pathway inhibitor 2)
- TIMP1 (TIMP metallopeptidase inhibitor 1)
- TNFAIP3 (TNF alpha induced protein 3)
- TNIP1 (TNFAIP3 interacting protein 1)
- TUBB6 (tubulin beta 6 class V)
- UGDH (UDP-glucose 6-dehydrogenase)
- XYLT1 (xylosyltransferase 1)
- ZFP36L1 (ZFP36 like 1 zinc finger CCCH-type)

Down-regulated or lower (53):
- UBE2S (ubiquitin conjugating enzyme E2 S)
- SPINK5 (serine peptidase inhibitor Kazal type 5)
- TACC3 (transforming acidic coiled-coil containing protein 3)
- TFF1 (trefoil factor 1)
- TIPIN (TIMELESS interacting protein)
- CDC45 (cell division cycle 45)
- MCM6 (minichromosome maintenance complex component 6)
- ENOPH1 (enolase-phosphatase 1)
- DDAH1 (dimethylarginine dimethylaminohydrolase 1)
- ZWINT (ZW10 interacting kinetochore protein)
- PEBP1 (phosphatidylethanolamine binding protein 1)
- KIF20A (kinesin family member 20A)
- TMPO (thymopoietin)
- HCP5 (HLA complex P5)
- DTL (denticleless E3 ubiquitin protein ligase adapter)
- PSMB8 (proteasome 20S subunit beta 8)
- BIRC5 (baculoviral IAP repeat containing 5)
- IGF2BP3 (insulin like growth factor 2 mRNA binding protein 3)
- MAD2L1 (mitotic arrest deficient 2 like 1)
- SERPINA1 (serpin family A member 1)
- HADH (hydroxyacyl-CoA dehydrogenase)
- CCNA2 (cyclin A2)
- RFC3 (replication factor C subunit 3)
- SPP1 (secreted phosphoprotein 1)
- TRIP13 (thyroid hormone receptor interactor 13)
- CENPU (centromere protein U)
- DDC (dopa decarboxylase)
- MCM7 (minichromosome maintenance complex component 7)
- NTS (neurotensin)
- SORD (sorbitol dehydrogenase)
- CDC20 (cell division cycle 20)
- GINS2 (GINS complex subunit 2)
- GAL (galanin and GMAP prepropeptide)
- PCLAF (PCNA clamp associated factor)
- MYLK (myosin light chain kinase)
- TSPAN8 (tetraspanin 8)
- RNF128 (ring finger protein 128)
- TFAM (transcription factor A, mitochondrial)
- FEN1 (flap structure-specific endonuclease 1)
- TFF3 (trefoil factor 3)
- HACD3 (3-hydroxyacyl-CoA dehydratase 3)
- MMP12 (matrix metallopeptidase 12)
- MCM2 (minichromosome maintenance complex component 2)
- ATP1B1 (ATPase Na+/K+ transporting subunit beta 1)
- ALDH1A1 (aldehyde dehydrogenase 1 family member A1)
- CDC25A (cell division cycle 25A)
- COTL1 (coactosin like F-actin binding protein 1)
- HMGB2 (high mobility group box 2)
- LOC100499177
- LTF (lactotransferrin)
- SYNGR3 (synaptogyrin 3)
- GOLM1 (golgi membrane protein 1)
- SKP2 (S-phase kinase associated protein 2)
